# TFAP2C Silencing - siRNA3 human GSE15481 sample 2895

Organism: Homo sapiens
Source: Enrichr library Gene Perturbations from GEO
Set type: genes differentially expressed after knockdown, knockout, mutation or overexpression of the named gene
Resource: http://www.ncbi.nlm.nih.gov/geo/

Up-regulated or higher (320):
ADAM2, ADGRF4, ADM, AHSA1, AKR1D1, ALDH3A1, ANGPTL4, ANKRD36B, ARL14, ARMCX2, ARRDC3, ASCL1, ASH1L-AS1, ASZ1, ATXN7L3B, BAIAP2L1, BDKRB2, BEX2, BID, BIRC3, BMPER, BPGM, BPIFA1, BPIFB1, BTN3A2,
BTN3A3, C11orf96, C1R, C1S, C2CD4A, C3, C6orf141, CAB39L, CALCR, CASP7, CCDC144BP, CCDC196, CCL2, CCL20, CCL3, CD55, CDH26, CDR1, CEBPB, CFAP36, CFB, CGN, CHI3L2, CHIAP2, CKB,
CLIP4, CMKLR2, COXFA4L3, CPE, CRABP2, CRYZ, CTSD, CXCL1, CXCL10, CXCL8, CYP1A1, CYP1B1, DDIT4, DEFB4A, DENND5A, DHX57, DNER, DSPP, DUSP2, EEF1A2, EGF, EGLN3, EHF, ELMO3, EMC6,
ENO2, EPHX1, ERO1A, EXOC2, EXOC3-AS1, FAM114A1, FBP1, FCRLB, FGF13, FHL1, FKBP11, FOS, FOSL2, FOXD1, G3BP2, GALNT4, GANAB, GASK1B, GBA1LP, GBP3, GCLM, GDI1, GDPD1, GEM, GFPT2,
GIMAP2, GJA1, GJB2, GK, GK3, GLRA3, GOLGA2, GRB14, GSTZ1, GTPBP2, GUCY1B1, GYS1, H2AC19, H2BC21, H2BC4, H2BC5, HCG4, HCP5, HILPDA, HLA-B, HLA-C, HLA-DRA, HLA-DRB1, HLA-DRB3, HLA-DRB5,
HLA-E, HLA-F, HLA-G, HLA-J, HMCN1, HMGN2P46, HMOX1, HSH2D, ID1, ID2B, ID4, IFI44, IFNGR1, IGFBP3, IGFBP5, IGSF1, IKBKE, IL17C, IL6, INHBA, ITGA5, ITGB8, JUN, KCNG2, KLHDC7B,
KLRC1, KRT6A, KRT6B, KRTCAP3, KYNU, LACTB, LAMB3, LCN2, LOC100190986, LOC100288781, LOC100506979, LOC100507153, LOC100510495, LOC644135, LRP12, LRRC61, LYN, MAFB, MALL, MAP3K8, MARCKS, ME1, MED11, MED24, MLYCD,
MORN2, MX2, MXI1, NAMPT, NFIL3, NLRC5, NME4, NOD2, NOL3, ODC1, OGFR, OPN3, ORM1, ORM2, OSMR, P4HB, PALM3, PAM, PAPSS2, PAXIP1-DT, PDK4, PDZK1IP1, PEX11A, PFKFB3, PGM1,
PGR, PHTF1, PI3, PIAS3, PIM1, PIR, PLAT, PLD1, PLIN2, PLIN3, PLOD2, PMAIP1, PMS2P9, PNRC1, POR, PRDX4, PRSS2, PRTFDC1, PSMB8, PTGR1, PTGR2, PTGS2, RAB24, RAB9A, RABAC1,
RAD23A, RAG2, RARRES2, RASGRP1, RBL2, RDH14, RHCG, RHOBTB1, RIN2, RIT1, RNF183, RUBCNL, S100A8, S100A9, SAA2, SAA4, SALL2, SAT1, SCCPDH, SDR16C5, SELENOM, SERPINA1, SERPINA3, SGK1, SGMS1,
SHFL, SLC12A8, SLC31A2, SLFN5, SLPI, SMYD3, SPAG4, SPRR3, ST3GAL5, ST8SIA4, STEAP1, STX12, STYK1, SULF1, SYT1, TAGLN, TAGLN2, TCIM, TET2, TEX19, TFF3, TFPI, THBD, THEMIS2, TLE5,
TM9SF4, TMEM117, TMEM37, TMEM45A, TMEM9, TMPRSS11E, TMTC2, TNFAIP3, TNFAIP6, TNFRSF11B, TNFRSF21, TNFSF10, TOP6BL, TPM3P9, TRIB2, TRIM37, TUBA4A, TUBB2A, TUFT1, TYRP1, UBE2E2, UGT1A10, UGT1A4, UGT1A6, UPK3B,
VNN3P, VOPP1, WFDC21P, WIF1, WIPI1, WSB1, ZBED10P, ZBP1, ZC3H12A, ZDHHC16, ZNF117, ZNF267, ZNF512B, ZNF616, ZNF652, ZNF680, ZNF682, ZNF702P, ZNF808, ZP3

Down-regulated or lower (280):
S100A2 AFAP1 LOC642426 MIX23 ELAPOR1 CAMK2N1 PREX1 KIF15 MRPL34 ZMAT3 CA2 LNCAROD ZNF296 MRPS35 RPA3 KIF22 KIF23 IFNL3 CCNG1 RACGAP1 EFHD1 PBX1 SH3BGRL FREM2 SPC25
LINC00592 ABCG2 PTBP2 HPGD CD109 ST6GALNAC2 BAMBI PLS1 ASS1 SPDEF PPIL3 IDI1 TOB1 LRRN1 KIF14 DCXR PBK RAB27B RAD51AP1 UBE2T RHPN2 RRM2B GAN CDC14C NMD3
INHBB SLC35A1 SLC7A5 POLE2 SLC16A4 DHRS3 MRPL13 LASP1 CDK1 CCNB1 SERTAD4 RDX CDKN3 SHC4 SCD BCO1 TMPO MSMB MT1H EOLA2 LOC100509764 ELOVL7 GSTM3 CRCT1 CLCA3P
HNRNPF NET1 BCAS3 SYDE2 KIF18B ZNF367 C12orf57 WEE1 LXN CCND1 KIF18A HSPA4L GSTM4 TTK CDC20 KNSTRN GALNT6 ZBTB2 SMPDL3A CEACAM6 LY6E H2AZ2 MT2A DEGS1 CRPPA-AS1
SGO2 DHRS2 SPIN4 ADIRF ITPRID2 LINGO1 GMNN S100A16 CCNA2 S100A7 CENPE CELSR2 ERI1 PLEKHF2 DPYSL2 C5orf34 DOK7 ZFP36L2 CXCR4 FXYD3 SMIM14 DLEU2 ANXA3 NUDT1 TRIM58
FLNA ZNF703 BRI3BP ASPM PCP4 NUF2 C9orf152 AKR1B10 UBE2C DNA2 SMC2 ACSL1 MYB KIF20B DLX1 ARHGAP11A PSRC1 RFPL1S KRTDAP ZNF850 KRT81 DEPDC1B DBF4 KRT23 P2RY2
SOCS5 RFC5 VRK1 GDPD3 PRC1 CILK1 CENPA LOC374443 GNPNAT1 SDHAF3 CLIC3 EGR3 RFC4 CBR3 PDZK1 DKK1 TMEM109 LIPG TRIAP1 LOC100505937 HSD17B11 MGLL CENPU PKIB CKLF
ABCC2 ZNF185 RAD54B CEP55 APOBEC3B DDIAS TBCCD1 ANLN KRT18 B3GALNT1 TCHH S1PR3 APOD PLAAT3 DLGAP5 DIO1 HEY2 VAV3 TRIP13 SLC22A5 CALML5 HAUS1 CRYBG1 STMN3 MEST
PLAAT4 HSPA2 FRMD6 H19 SGK3 CCDC83 CKS2 FAR1 KIF11 BRIX1 NELFE SACK1D AKAP9 KMT5A HS6ST2 NCAPG CENPF SHISA2 TUBA1A LOC100506128 FABP5 SLC1A1 CEBPA LCLAT1 CKS1B
UGDH MT1HL1 KRT8 SYTL5 TENT5C IER5L CLCA2 UBE2QL1 KCNN4 PPT1 BUB3 NEK2 SKA3 MCF2L2 HMGN5 CENPQ CENPW PP14571 LMNB1 FLNB RUMY4 CKAP2L SYNPO2 ALDH1A3 NOB1
KIF20A EPS8 DCPH1 CD24 SLC38A1 BCAR3 MAD2L1 KIF4A TMEM232 CXCL12 GEN1 SLC16A2 TFAP2C TPX2 TGFBI ZNF750 CDC42EP5 OIP5 PTTG1 SNRPD2 RAB30 KLK6 NEURL1B LOC100505759 IFNL2
ZNF706 S100A14 LOC284950 C4orf46 AGR3

Study: GSE15481
